Gene list: K562 RG108 10NM 24H
Species: Homo sapiens
Database: Enrichr library Sciplex Drug Perturbation Signatures 2025
Set type: genes differentially expressed after treatment with a drug or compound
Resource: https://jaspar.elixir.no/

Up-regulated or higher (496):
TRIM44, EP400, PODXL2, TFRC, ARID2, MAN1A1, DYM, LOC112694756, RAB8B, TBC1D5, ATP1A4, TMEM168, RPLP0, RBMX, GPAT3, NUMBL, OSBPL9, TBCE, USP8, NRBP1, TOP2B, CSTF3, BPTF, PA2G4, TMEM209,
CALM2, TMEM181, UBB, DCTN2, PRR11, WARS1, RANBP2, ELK4, KLHL36, SIK3, CAND1, KANK2, PRKCB, RAB40C, SUPT16H, BUB1, IWS1, IBTK, SUCLG2, SMG5, CCND2, FLNA, AGAP1, CBFA2T3, CLOCK,
GALK2, MRPL37, BRD4, E2F6, CEP120, MLLT10, DOCK9, LYN, ANKRD11, ALDH1A2, GFRA1, TTL, LDAH, HERC1, MCU, PIK3CB, PXK, CNTN5, PKN2, GMDS, GDNF, KIF5B, SRBD1, CUL1, SLC35A4,
MLEC, CANX, TCEA1, STMN1, STRN, ACVR1, CELF1, TTC28, TLK1, GALNT15, PGM3, SIRAL2, PACSIN2, EVI5, BCL2L1, NUP160, TRIM37, SUGP2, CPSF3, LNPK, ERCC3, LMBR1, ZNF146, SCN9A, GRK6,
INTS1, USP48, COPE, FUBP3, TJP1, MED13L, RPLP1, THADA, CAPN2, DHCR7, NKTR, EMP3, ADH5, TYK2, ATAD2B, RPS14, EIF4G1, TMBIM6, GNGT1, PNISR, SEMA3C, FAM168A, PSMD1, DDX5, STRN3,
KDM2B, SHLD2, PSMD11, TBK1, TMCO1, H2AX, MTMR3, DAZAP2, CDK17, ARL15, SZRD1, RPL3, EIF3A, SP3, PRPF38B, SPIDR, RPS28, MCPH1, MFSD8, SNAP29, RPL11, GAB2, UBL4A, NBAS, IP6K1,
SMARCC1, SPTA1, MYBL2, ASCC3, STIM1, SSR2, FRMD8, NT5C2, MAST4, ZNF207, GOLGA2, DLG1, PHGDH, UBE2G2, PRR16, OAZ1, XPO7, DENND6A, EIF3K, HADHA, UBAP2, PPP4R3A, PPHLN1, SCAF11, ICAM4,
HNRNPUL2, GNL3L, GOLGA3, CPEB3, NOSTRIN, PRKACB, SMC6, NME7, RPS23, PCSK6, RPL35A, DNPEP, MPHOSPH9, YDJC, SORCS1, MON2, RPL5, SCD, PRKAR2A, UBE3C, MBNL2, TMEM131, WDFY2, DCTN4, FARSB,
TFPI, PABPC1, RNFT2, CSMD1, ULK4, RTCB, KARS1, RNF19A, KDM6A, DNAJC3, PMEPA1, ABI1, TUBA1B, LMO4, NUDT3, RRAS2, NUP214, RAB10, PCM1, WDR1, NGLY1, GYPB, CORO1C, VAPA, SRFBP1,
LDHA, RNASE3, DEPDC5, KDM7A, MED23, RIPK1, COX7A2L, RAPGEF2, MRTO4, RTF1, PPP1R9B, CEP152, ANO10, SLC13A3, ZDHHC20, TPI1, CBL, STEAP1B, ZFC3H1, THOC2, NDUFS8, RACK1, HDAC4, PSMD5, CD151,
PLEC, RPL4, SLC25A5, SSBP2, PPP2R2A, SPTBN2, CPED1, ORC3, KHSRP, RP9, MBOAT1, PTPRA, PPIE, PRKRA, SNX14, CRLF3, MAP3K14, BST2, NFATC2, MORC3, SMARCC2, E2F3, TMCC1, XRN1, PRRC2C,
ARID1A, SFXN5, PTTG1IP, MED27, RBBP6, IFT46, FRMD4A, ANXA1, HIP1, RPL7, NMT2, TET1, TFDP2, CACUL1, DYNC2I2, TRAPPC8, JARID2, HBE1, LDHB, PRKRIP1, CDK4, GLE1, ZNF623, ASAP1, XKR3,
SETDB1, RILPL1, UPF2, SEC14L1, DEK, ELAPOR2, TMEM41B, MDM4, PPIB, HDGFL2, PSMD2, ATOX1, POTEF, TOX4, GAPDH, MUSK, MYO18B, GBE1, HM13, BDP1, MTHFR, MAPK1, TMEM154, DCAF16, SEM1,
CALU, RALA, TAOK3, ZNF451, RNF103-CHMP3, GLS2, TULP4, COX8A, NAA15, MACROH2A1, POFUT3, POLR2A, FARS2, DNAJC13, ARMH3, RPS5, SAE1, GOLM2, PIAS1, HERC2, CBFB, FNBP4, LARP4B, TAB2, SETDB2,
HSP90B1, NDUFB2, BAZ1A, YIF1B, VPS72, RPS11, DEPDC1B, STRBP, STAT5A, HS2ST1, SGMS1, ACTG1, KPNA6, CD58, CDCP1, RSF1, PRAME, LONP1, ERC2, DNAJB6, IARS1, SERGEF, BCAT1, RDH11, TUBD1,
GRB2, MARK3, ANXA11, ATP6AP1, XPR1, EPB41L2, BRIP1, AKAP8L, NR2C1, ATXN7L1, PRNP, DPYS, PEX7, THUMPD2, GOLGA1, SLC35D4, PKP4, HSPA5, RPS8, PTAR1, TXNRD1, NFE2L2, CTCFL, SCAMP1, LIMS1,
DNAJC1, ZKSCAN1, HMBS, CLIP1, PPP1R15B, USP34, IPO9, TRIP12, DARS1, SAMSN1, NEDD4, XRCC5, CHCHD3, RELN, TPM3, NFATC3, FXYD5, POLR1B, ATP11A, TIMM17A, PITPNM2, NACC2, NMU, APPBP2, DAB2,
ABCC1, CREB3L2, STXBP5, WDR82, TMEM245, ZNF346, RPL30, HIPK2, RCOR1, NEB, MEGF9, ASPH, INPP5B, LRCH3, RPN2, MYH9, FANCC, CEP76, UGGT1, CNKSR3, SRSF4, KTN1, LDLRAD3, TGFB1, BSG,
IGF2BP3, DDHD2, TRRAP, ARIH1, RPS3, FBH1, MAGI3, KIF4A, PPP1CC, AIG1, AQR, CDKAL1, ZNF678, PTBP1, MAML2, MARCHF6, INSIG1, ITGAV, TTC17, AHI1, RPL37, PDLIM5, RFX7, CAPNS1, RAI14,
ZFP36L1, VCL, CELF2, DOCK11, CSE1L, CDC123, GALNT1, HDLBP, NRF1, OBSL1, PKD1, SLC39A11, KIF13A, CLCN3, CMIP, FAM3A, KMT2C, HECTD1, CPEB4, SRRM2, CENPF

Down-regulated or lower (499):
ABCC4 ABHD18 ABHD2 ABL1 ACACA ACBD3 ACBD6 ACSL4 ADAMTS3 ADD1 ADGRB3 ADSS2 AGO3 AGO4 AHNAK AK1 ALMS1 AMBRA1 ANGPT1 ANK1 ANK3 ANKIB1 ANKRD13C ANKRD17 ANP32A
AP1G1 AP3B1 API5 ARFGEF2 ARHGAP12 ARHGAP18 ARHGAP21 ARID1B ARID3A ARL8B ASH2L ASPM ATE1 ATM ATP5F1B ATP6V0A2 BCOR BCR BLM BTN3A3 CALN1 CAPZB CARM1 CBX3 CCAR1
CCNY CD2AP CDC25C CDC27 CDC42BPA CDC42SE2 CDC45 CENATAC CENPC CEP128 CEP170 CEP85L CERS6 CFAP251 CFAP299 CFLAR CHD8 CHD9 CHST11 CLPTM1 CNBP CNOT10 COMMD10 COP1 COPA
COX5A CPEB1 CREBBP CRPPA CSDE1 CSNK2A2 CTCF CTDSPL2 CTSH DDX46 DDX54 DEAF1 DENND4A DENND5A DHX15 DHX9 DIAPH1 DIAPH3 DLGAP3 DNAJC11 DNM1L DNM2 DNMT1 DOCK7 DOK7
DOT1L DPF2 ECE1 ECPAS EEF2 EGLN3 EIF1 EIF2S3 EIF3I EIF4G3 EIPR1 ELL ELOF1 ELOVL6 EPB41 ERC1 ERGIC1 ERI1 ERI3 ERMAP ERO1A ESRRB EXOC4 EYA3 FAF2
FAM168B FAM193A FANCA FBXL13 FBXL17 FBXO34 FDPS FER FHIT FN1 FOXJ3 FOXK1 FOXN2 FOXO3 FTH1 GABPB1 GALNT5 GART GATA2 GATAD2A GATAD2B GDA GFOD2 GFPT1 GGT7
GIGYF2 GLG1 GLUL GMCL1 GMPR GNAQ GNB1 GPC5 GPHN GSE1 GSPT1 GTF2E2 H2AC6 H2AZ2 H2BC11 HBG1 HBG2 HDAC8 HECTD4 HERC4 HIC2 HNRNPC HNRNPD HNRNPF HP1BP3
HSPA9 IMMP1L INO80 INTS10 INTS2 IQCB1 IQGAP2 ITGA5 JMJD1C KANSL3 KCNK5 KCTD20 KDM2A KDM5B KIDINS220 KIF15 KLHDC10 KPNA2 KRIT1 KRT19 KRT8 KYAT1 LAMP2 LARP1 LEPROTL1
LONP2 LRBA LRP12 LRRC61 LRRC8B LSM14A LTBP1 LTO1 LUC7L3 MAP2K1 MAP4K4 MARCHF3 MBD5 MBNL1 MCAM MCM4 MDH2 MDM2 MDN1 MECR MED12 MEIS2 METAP2 MFN1 MGA
MGST3 MKI67 MKLN1 MMP12 MMS22L MPZL1 MRPS25 MSH3 MSI2 MSN MTCH2 MTIF2 MTMR12 MTOR MVD MXI1 MYCBP2 MYL6 MYO1D MYO9B MZT2A MZT2B N4BP1 NAA11 NAA40
NAV1 NBPF12 NCAM2 NCAPG2 NCLN NCOA2 NCOR1 NFX1 NIBAN1 NIPAL3 NIPBL NMT1 NOL4L NOL9 NPEPPS NR2F2 NSD1 NSD2 NT5C3A NUFIP2 NUMA1 NUP107 NUP153 NUP58 NVL
ORC4 OSBPL3 PABPC4 PARK7 PARN PCMTD1 PCSK7 PDE7A PDIA4 PDLIM7 PDS5A PEX6 PFKFB3 PHACTR2 PHACTR4 PHF14 PHF21A PHLPP1 PI4KA PIBF1 PIGU PLEKHA5 PLEKHM2 PLIN3 POLH
POLR1A POM121C POU2F1 PPM1E PPME1 PPP1CA PPP1R12B PPP2R5A PPP2R5E PPP4R1 PRELID2 PRKAR2B PRKCA PRKD3 PRKX PROC PRRC2A PSMA1 PSMA4 PSMB1 PTCD3 PTK2B PTP4A2 PTPN2 PTPN7
PTPRB PUM2 PUS7 RAB1A RABEPK RABGAP1L RABGEF1 RAD18 RAD51B RAD54L RAPGEF1 RB1CC1 RBL1 RBM25 RBM39 RBM6 REPS1 RERE RFC2 RFX2 RHEB RHOBTB3 RHOT1 RICTOR RLF
RMND1 RNF149 RNPS1 RPL23 RPL28 RPL34 RPL7A RPS6 RPS6KA5 RPS6KC1 RPTOR RREB1 RTN4 SASH1 SCAMP3 SCLT1 SDCCAG8 SEC24B SEC24D SELENOI SEMA4B SENP5 SENP6 SENP7 SEPTIN11
SERINC1 SERP1 SETD2 SETX SHTN1 SIPA1L1 SLC19A1 SLC25A16 SLC25A21 SLC25A25 SLC25A37 SLC25A42 SLC2A1 SLC2A13 SLC38A10 SLC3A2 SLTM SMAD6 SMARCA5 SMG1 SMIM44 SMURF1 SMYD3 SPAG9 SPATS2
SPG11 SPRED1 SPTLC2 SQSTM1 SSH2 ST6GAL1 STK38 STON2 STXBP1 SYNJ2 TADA3 TAF2 TAF8 TAPBP TASP1 TBC1D22A TBC1D22B TBC1D8 TBCA TBPL1 TCF12 TCF25 TCF7L2 TEAD1 TEC
TET3 TEX15 TFCP2 TIMP1 TMC6 TMEM120B TMEM161B TNPO3 TNRC6A TPR TPST2 TRIM24 TSLIG1 TTC3 TTLL10 TUBB TUBB6 TUT4 TYW1 UBAC1 UBE2H UBE2L3 UBE2R2 UBE3D UBR2
UBR4 UBR5 UBXN7 UCHL5 UGGT2 URB1 USO1 USP32 USP39 USP47 UTP6 VDAC2 VHL VMP1 VPS13C VPS26A VPS26C VPS53 VWDE WAC WDR12 WDR26 WDR41 WDR45 WDR7
WHRN WNK1 WWC2 XPC XPNPEP3 XPO5 XRCC4 XRN2 YES1 YWHAG ZBTB38 ZCCHC7 ZDHHC14 ZEB2 ZFAND3 ZFPM2 ZMIZ1 ZMYM2 ZMYM5 ZNF121 ZNF398 ZNF638 ZNF789 ZNF83
